# GSE151689 0 V 2 PANOBINOSTAT MOUSE

Organism: Mus musculus
Source: Enrichr library RummaGEO DrugPerturbations 2025
Set type: genes differentially expressed after treatment with a drug or compound
Resource: https://rummageo.com/

Up-regulated or higher (31):
- Ankrd13d (ankyrin repeat domain 13 family, member D)
- Ankrd66 (ankyrin repeat domain 66)
- Ccdc148 (coiled-coil domain containing 148)
- Cldnd2 (claudin domain containing 2)
- Col24a1 (collagen, type XXIV, alpha 1)
- Coq8b (coenzyme Q8B)
- Crip1 (cysteine-rich protein 1)
- Elmo2 (engulfment and cell motility 2)
- Fam167a (family with sequence similarity 167, member A)
- Gh (growth hormone)
- Hrct1 (histidine rich carboxyl terminus 1)
- IFI27L2
- Il10 (interleukin 10)
- Insl3 (insulin-like 3)
- Lgals1 (lectin, galactose binding, soluble 1)
- Matk (megakaryocyte-associated tyrosine kinase)
- Pierce2 (piercer of microtubule wall 2)
- Pknox2 (Pbx/knotted 1 homeobox 2)
- Prrt1 (proline-rich transmembrane protein 1)
- Resp18 (regulated endocrine-specific protein 18)
- Ret (ret proto-oncogene)
- S100a4 (S100 calcium binding protein A4)
- S100a6 (S100 calcium binding protein A6 (calcyclin))
- Samd3 (sterile alpha motif domain containing 3)
- Smtnl2 (smoothelin-like 2)
- Styxl2 (serine/threonine/tyrosine interacting like 2)
- Sult6b1 (sulfotransferase family, cytosolic, 6B, member 1)
- Tpd52l1 (tumor protein D52-like 1)
- Tpm1 (tropomyosin 1, alpha)
- Wfdc8 (WAP four-disulfide core domain 8)
- Zfp467 (zinc finger protein 467)

Down-regulated or lower (10):
- Bcl11a (BCL11 transcription factor A)
- Bcor (BCL6 interacting corepressor)
- Bend3 (BEN domain containing 3)
- Foxn3 (forkhead box N3)
- Guca2a (guanylate cyclase activator 2a (guanylin))
- KIAA1549L
- Nr2f2 (nuclear receptor subfamily 2, group F, member 2)
- Urb1 (URB1 ribosome biogenesis 1 homolog (S. cerevisiae))
- Wasf1 (WASP family, member 1)
- Zcchc14 (zinc finger, CCHC domain containing 14)

Study: GSE151689
